Propofol
Homo sapiens, Enrichr library LINCS L1000 Chem Pert Consensus Sigs

Set type: genes differentially expressed after treatment with a drug or compound
Resource: https://maayanlab.cloud/sigcom-lincs/#/Download

Up-regulated or higher (244):
A2M, ABCB1, ABHD2, ABL1, ACTG2, ACTR1A, ADAMTS3, AGRN, ALDH1A3, ANPEP, APOD, AQP3, ARHGDIB, ARHGEF18, ARHGEF40, ARID4B, ATP1A2, ATP2A3, AURKB, AZGP1, BARD1, BCAS1, BHLHE41, BPGM, CAPN2,
CCDC86, CCDC92, CCNB2, CCNF, CD320, CD96, CDC14B, CDC20, CDC42EP3, CDKN2C, CLCA1, CLDN3, CNDP2, CNP, COL15A1, COL1A1, COL3A1, COMMD9, CRABP1, CRABP2, CRIP2, CRY1, CUTA, CXCL14, CYBA,
DCPS, DCTN3, DDX39A, DDX42, DIPK1A, DNAJB14, DYNC1LI2, EIF5B, ENC1, EPHB2, ESR1, EVA1B, EXOSC10, FABP1, FAM13B, FARP1, FCGBP, FGFR1, FJX1, FOXF1, FOXM1, FRZB, FSTL1, FZD10, GABRP,
GADD45A, GALNT6, GNAS, GOLM1, GPM6B, GRIA2, GRSF1, GUSB, HEY1, HEY2, HIP1R, HLA-DRA, HMG20B, HNRNPD, HOXB2, HSPA8, HYOU1, IARS2, IFI44, IFI44L, IFI6, IFIT1, IFIT3, IFITM1, IGF1,
IKBKE, IL13RA2, IL27RA, IL7R, ISG15, ISYNA1, IVD, JAM3, JCHAIN, KIF20A, KRAS, KRT23, KRT5, LAMP5, LAP3, LAPTM5, LDLRAD4, LGALS1, LPAR1, LUM, MAP4K4, MARCKSL1, MATN2, MCAM, MCUR1,
MELK, MEOX1, MID1, MPPED2, MPZL1, MRPL19, MSMB, MT1E, MX1, MYBL1, NANS, NDC80, NDNF, NEDD9, NES, NTRK2, NUSAP1, OAS1, OLFM4, OXTR, P2RX5, PARP2, PDGFRA, PDZRN3, PEG10,
PGAM1, PHC2, PIK3C2B, PKIA, PLAC8, PLAT, PLK1, PLXNA2, PLXND1, POLE2, POMT1, POU2AF1, PRDX2, PRPF4, PSMC5, PTCH1, PTN, PTPRCAP, PTPRD, PTPRK, PTPRN2, PWP1, PXMP2, RABEP2, RAP2A,
RBM6, RBP1, RCAN1, RCAN2, RELN, RGS1, RGS5, RHOB, RHOBTB1, RNF38, RRM2, RSAD2, S100A11, S100A2, SALL1, SCG5, SCGB1D2, SCGB2A1, SCGB2A2, SCUBE2, SDC1, SDC3, SEC14L1, SERPINA1, SGCB,
SGK1, SIX1, SLC16A6, SLC44A4, SLC5A6, SMURF2, SORBS2, SOX9, SPARCL1, SPON2, SPP1, SRGN, SRPRA, ST6GALNAC2, SUSD4, SYNM, TBC1D31, TBL1X, TENT5C, TGFBI, TIAM1, TIMM17B, TIMP1, TMEM131L, TMEM176B,
TOB1, TRIM13, TRIM14, TRIM8, TRPS1, TUBG1, TXLNA, TYMS, UCK2, UCP2, USP7, VOPP1, VPS28, VTCN1, ZBTB10, ZEB1, ZHX2, ZIC1, ZWINT

Down-regulated or lower (246):
RASGRP1, GCH1, SINHCAF, CEACAM6, CXCL9, TYRO3, ITGAM, NCK1, DHRS3, DUSP4, FZD5, PRNP, SLC7A11, CEACAM8, MPHOSPH8, APBB2, GAL, HSD11B1, TMEM135, ASNS, LAMP3, SPINT2, FLG, LTA4H, SDC4,
FZD7, CP, AHNAK2, TNNC1, ETS2, BLVRB, LEFTY1, S100A8, POLR1D, SPTSSA, PIR, KLF5, GPNMB, FGFR4, IMPA2, PMM2, RAD23B, NMU, IQGAP1, DEFA4, SERPINE2, INSIG1, PEG3, AK4, PLOD2,
CCNA1, ANXA4, CTNNB1, POU5F1B, NCF2, RSL24D1, FAM117A, SERP1, TM7SF2, OSMR, PECR, FGG, GCNT1, NDRG1, IL4R, DHCR24, SLC38A2, DSP, S100A9, IDH1, PTK2, PPL, RNASE2, IRF6, CLEC2B,
KLK10, NRN1, CYBRD1, LMO4, AP1S1, MSMO1, SYT1, TPM4, FABP7, IRS2, EFNA1, CCNB1IP1, DEPP1, ABHD6, FOSL2, SERPINB2, EPPK1, PTGIS, STX1A, GBP2, GATA6, LRRN3, CD99, CLNS1A, AREG,
BIRC3, RELB, ZBTB35, ASS1, LAMB3, DUSP6, DHRS7, CREG1, CLC, EGR3, CITED2, NELL2, ELF3, SERPINH1, PFKP, S100P, EAPP, SMC1A, ALDH3A2, STC1, ANOS1, CLDN10, SLC1A5, RESF1, TIPARP,
COXFA4L2, CD55, DEFB1, ADCY7, SLPI, FNBP1L, TCEAL9, CKB, DHCR7, RAB9A, BEX1, CCL20, IGF2BP3, TMEM230, CEMIP, GSTP1, CXCL3, ARL4D, CYB5A, CALB1, SLC7A5, CCN5, AKR1C3, FOXO1, NPC1,
SLC35G2, HMOX1, CLEC5A, CA12, PRELP, DDT, TREM1, CAV1, SERPINB7, CPD, SCAMP1, SFRP4, TKT, SCD, S100A14, CSGALNACT1, CCNL1, STAR, NMD3, CLTB, EXOSC4, RPS5, TLR4, RNF141, SGPP1,
SCNN1A, RPS8, RBKS, NUPR1, HOPX, RHOD, COX7A1, KLF6, STK26, DAPK1, POLD4, LMCD1, NLRP2, MFAP5, SLC16A1, EGR2, CANX, IL18, SPINK2, NKX2-1, SH3YL1, S100A12, TFRC, BPI, FPGS,
EIF5A, GFPT2, CSNK2A2, CXCL2, SQSTM1, TRAM1, THBS2, MAOA, KDSR, RRAS, HACD1, UBE2E1, CTTN, AMPD3, SCYL3, CLCA2, PDAP1, EREG, TSPAN13, MMP19, AKR1A1, NPEPL1, ALOX5AP, PPP1R15A, KCTD5,
SOD2, HP, CLDND1, FTH1, SLC1A1, SLC25A24, CES1, VSIG4, CILP, ALDH6A1, CSTA, ESRP1, HLX, ERO1A, GDPD5, PON3, RAB31, CDH1, CDKN1A, DDIT4, PLS3
